Organism: Homo sapiens
Source: Enrichr library LINCS L1000 Chem Pert
Set type: genes differentially expressed after treatment with a drug or compound
Resource: https://clue.io/

Up-regulated or higher (89):
- ABAT (4-aminobutyrate aminotransferase)
- ABCD3 (ATP binding cassette subfamily D member 3)
- ABHD2 (abhydrolase domain containing 2, acylglycerol lipase)
- ABR (ABR activator of RhoGEF and GTPase)
- ADCY2 (adenylate cyclase 2)
- ADD3 (adducin 3)
- ADH5 (alcohol dehydrogenase 5 (class III), chi polypeptide)
- AGPAT1 (1-acylglycerol-3-phosphate O-acyltransferase 1)
- AKIRIN2-AS1
- AKR1A1 (aldo-keto reductase family 1 member A1)
- APMAP (adipocyte plasma membrane associated protein)
- APOBEC3G (apolipoprotein B mRNA editing enzyme catalytic subunit 3G)
- AQP7 (aquaporin 7)
- ASPM (assembly factor for spindle microtubules)
- ASRGL1 (asparaginase and isoaspartyl peptidase 1)
- ATG9A (autophagy related 9A)
- BTNL2 (butyrophilin like 2)
- C11orf71 (chromosome 11 open reading frame 71)
- C2CD5 (C2 calcium dependent domain containing 5)
- C5 (complement C5)
- CACTIN (cactin, spliceosome C complex subunit)
- CALCRL (calcitonin receptor like receptor)
- CAMK4 (calcium/calmodulin dependent protein kinase IV)
- CAPRIN1 (cell cycle associated protein 1)
- CBLL1 (Cbl proto-oncogene like 1)
- CCDC59 (coiled-coil domain containing 59)
- CCL25 (C-C motif chemokine ligand 25)
- CCNC (cyclin C)
- CDC42EP4 (CDC42 effector protein 4)
- CDH3 (cadherin 3)
- CDHR1 (cadherin related family member 1)
- CDK10 (cyclin dependent kinase 10)
- CEP76 (centrosomal protein 76)
- CHRD (chordin)
- CMPK1 (cytidine/uridine monophosphate kinase 1)
- COA1 (cytochrome c oxidase assembly factor 1)
- COL4A3 (collagen type IV alpha 3 chain)
- COPS7B (COP9 signalosome subunit 7B)
- COPS8 (COP9 signalosome subunit 8)
- CPNE3 (copine 3)
- CPT1A (carnitine palmitoyltransferase 1A)
- CYP4A11 (cytochrome P450 family 4 subfamily A member 11)
- DHX38 (DEAH-box helicase 38)
- DNAI2 (dynein axonemal intermediate chain 2)
- DPT (dermatopontin)
- DRD2 (dopamine receptor D2)
- EDDM3A (epididymal protein 3A)
- EEF1E1 (eukaryotic translation elongation factor 1 epsilon 1)
- EPOR (erythropoietin receptor)
- FAM149B1 (family with sequence similarity 149 member B1)
- FBXL12 (F-box and leucine rich repeat protein 12)
- FBXO9 (F-box protein 9)
- FOXN3 (forkhead box N3)
- GNG5 (G protein subunit gamma 5)
- HTR3A (5-hydroxytryptamine receptor 3A)
- IL6ST (interleukin 6 cytokine family signal transducer)
- JUN (Jun proto-oncogene, AP-1 transcription factor subunit)
- KBTBD2 (kelch repeat and BTB domain containing 2)
- KIAA0753 (KIAA0753)
- KIRREL1 (kirre like nephrin family adhesion molecule 1)
- KLHL26 (kelch like family member 26)
- LOC100508797
- LSM14A (LSM14A mRNA processing body assembly factor)
- MVB12B (multivesicular body subunit 12B)
- MYC (MYC proto-oncogene, bHLH transcription factor)
- NALF1 (NALCN channel auxiliary factor 1)
- NOL7 (nucleolar protein 7)
- NR0B1 (nuclear receptor subfamily 0 group B member 1)
- NR0B2 (nuclear receptor subfamily 0 group B member 2)
- POLR3F (RNA polymerase III subunit F)
- PRCP (prolylcarboxypeptidase)
- SHB (SH2 domain containing adaptor protein B)
- SHCBP1L (SHC binding and spindle associated 1 like)
- SLC38A6 (solute carrier family 38 member 6)
- SMYD3 (SET and MYND domain containing 3)
- SPAG4 (sperm associated antigen 4)
- SRC (SRC proto-oncogene, non-receptor tyrosine kinase)
- SYNRG (synergin gamma)
- TGM2 (transglutaminase 2)
- TPI1 (triosephosphate isomerase 1)
- TRIB3 (tribbles pseudokinase 3)
- TRIM13 (tripartite motif containing 13)
- TRPM3 (transient receptor potential cation channel subfamily M member 3)
- VAPB (VAMP associated protein B and C)
- ZNF200 (zinc finger protein 200)
- ZSCAN5A (zinc finger and SCAN domain containing 5A)
- ZSWIM1 (zinc finger SWIM-type containing 1)
- ZWINT (ZW10 interacting kinetochore protein)
- ZXDB (zinc finger X-linked duplicated B)

Down-regulated or lower (73):
- CIAO3 (cytosolic iron-sulfur assembly component 3)
- RBMS1 (RNA binding motif single stranded interacting protein 1)
- MACF1 (microtubule actin crosslinking factor 1)
- DPY19L2P2 (DPY19L2 pseudogene 2)
- DAP (death associated protein)
- CCL11 (C-C motif chemokine ligand 11)
- SLC35F6 (solute carrier family 35 member F6)
- DPP6 (dipeptidyl peptidase like 6)
- ATP2B1 (ATPase plasma membrane Ca2+ transporting 1)
- ZNF862 (zinc finger protein 862)
- CNPY2 (canopy FGF signaling regulator 2)
- ZNF451 (zinc finger protein 451)
- ADAMTS8 (ADAM metallopeptidase with thrombospondin type 1 motif 8)
- APOOL (apolipoprotein O like)
- DLEC1 (DLEC1 cilia and flagella associated protein)
- ATP5MG (ATP synthase membrane subunit g)
- GPAA1 (glycosylphosphatidylinositol anchor attachment 1)
- GMCL1 (germ cell-less 1, spermatogenesis associated)
- WNT7A (Wnt family member 7A)
- ATG4B (autophagy related 4B cysteine peptidase)
- LGI1 (leucine rich glioma inactivated 1)
- OLFML2B (olfactomedin like 2B)
- COL4A3 (collagen type IV alpha 3 chain)
- CLEC4E (C-type lectin domain family 4 member E)
- ARHGAP33 (Rho GTPase activating protein 33)
- CASP9 (caspase 9)
- NRF1 (nuclear respiratory factor 1)
- SOX11 (SRY-box transcription factor 11)
- PELO (pelota mRNA surveillance and ribosome rescue factor)
- NCK2 (NCK adaptor protein 2)
- WSB2 (WD repeat and SOCS box containing 2)
- BSPRY (B-box and SPRY domain containing)
- COBLL1 (cordon-bleu WH2 repeat protein like 1)
- NTRK2 (neurotrophic receptor tyrosine kinase 2)
- CHMP6 (charged multivesicular body protein 6)
- HFE (homeostatic iron regulator)
- BAIAP2 (BAR/IMD domain containing adaptor protein 2)
- ANO10 (anoctamin 10)
- MTCL1 (microtubule crosslinking factor 1)
- DNAJC15 (DnaJ heat shock protein family (Hsp40) member C15)
- EED (embryonic ectoderm development)
- DNAJC1 (DnaJ heat shock protein family (Hsp40) member C1)
- FCGR2C (Fc gamma receptor IIc (gene/pseudogene))
- UBE3C (ubiquitin protein ligase E3C)
- GJA8 (gap junction protein alpha 8)
- EML3 (EMAP like 3)
- ATRN (attractin)
- UBE3B (ubiquitin protein ligase E3B)
- DNPH1 (2'-deoxynucleoside 5'-phosphate N-hydrolase 1)
- MELK (maternal embryonic leucine zipper kinase)
- DUSP4 (dual specificity phosphatase 4)
- CDC16 (cell division cycle 16)
- FAM13A (family with sequence similarity 13 member A)
- PTK2 (protein tyrosine kinase 2)
- HSPH1 (heat shock protein family H (Hsp110) member 1)
- ZNF586 (zinc finger protein 586)
- AKAP13 (A-kinase anchoring protein 13)
- NRIP3 (nuclear receptor interacting protein 3)
- IGHM (immunoglobulin heavy constant mu)
- CYP1A2 (cytochrome P450 family 1 subfamily A member 2)
- AKR7A3 (aldo-keto reductase family 7 member A3)
- LOC100499177
- ATRX (ATRX chromatin remodeler)
- CHMP1B (charged multivesicular body protein 1B)
- NMT1 (N-myristoyltransferase 1)
- CRYZL1 (crystallin zeta like 1)
- ATP8B4 (ATPase phospholipid transporting 8B4 (putative))
- ANK2 (ankyrin 2)
- EN1 (engrailed homeobox 1)
- ACAA1 (acetyl-CoA acyltransferase 1)
- COL18A1 (collagen type XVIII alpha 1 chain)
- CENPC (centromere protein C)
- CCND3 (cyclin D3)

Gene set: CPC006 PL21 6H-niguldipine hydrochloride-10.0
